# CRCGN010_HEPG2_24H:L09

Organism: Homo sapiens
Source: Harmonizome dataset Carcinogenome Chemical Perturbation Carcinogenicity Signatures
Set type: small molecule perturbation
Association: gene-small molecule perturbation associations by differential expression of gene following small molecule perturbation
Measurement: gene expression by L1000 assay

phthalamide 10.05 um perturbation at 24 h in HEPG2 (Carcinogenome)

Increased expression (30):
PLSCR1, GSTZ1, NOTCH1, E2F2, PPP1R13B, PPARG, MSRA, ABCC5, CHMP6, DYNLT3, SFTPB, STIMATE, SLC75A1, NOL3, UBQLN2, CLPX, CCNA1, ZFP36, BPHL, GPER1, GARRE1, CCL2, ACTN4, BAG3, KCNK1,
ABHD6, PCDHB11, HSPA1A, CTR9, MAPKAPK5

Decreased expression (25):
- ZNF586 (zinc finger protein 586)
- LDHD (lactate dehydrogenase D)
- MRPS16 (mitochondrial ribosomal protein S16)
- KDM3A (lysine demethylase 3A)
- CDKN1B (cyclin dependent kinase inhibitor 1B)
- PCNA (proliferating cell nuclear antigen)
- ZMIZ1 (zinc finger MIZ-type containing 1)
- CHMP4B (charged multivesicular body protein 4B)
- OXA1L (OXA1L mitochondrial inner membrane insertase)
- TLE1 (TLE family member 1, transcriptional corepressor)
- NVL (nuclear VCP like)
- DNM1L (dynamin 1L)
- FAIM (Fas apoptotic inhibitory molecule)
- CCNB2 (cyclin B2)
- TLR4 (toll like receptor 4)
- DNAJA3 (DnaJ heat shock protein family (Hsp40) member A3)
- FASTKD5 (FASTK mitochondrial RNA regulator 5)
- CCNB1 (cyclin B1)
- IFRD2 (interferon related developmental regulator 2)
- ZDHHC6 (zDHHC palmitoyltransferase 6)
- PCK2 (phosphoenolpyruvate carboxykinase 2, mitochondrial)
- TXNRD1 (thioredoxin reductase 1)
- EPYC (epiphycan)
- GET1 (guided entry of tail-anchored proteins factor 1)
- HROB (homologous recombination factor with OB-fold)
